Organism: Homo sapiens
Source: Harmonizome dataset LINCS L1000 CMAP Signatures of Differentially Expressed Genes for Small Molecules
Set type: small molecule perturbation
Association: gene-small molecule associations by differential expression of gene following small molecule perturbation
Measurement: gene expression by L1000 assay

Increased expression (52):
- ROBO1 (roundabout guidance receptor 1)
- SH3BP5 (SH3 domain binding protein 5)
- DEFA5 (defensin alpha 5)
- MMP1 (matrix metallopeptidase 1)
- CAV1 (caveolin 1)
- GPNMB (glycoprotein nmb)
- KCNS3 (potassium voltage-gated channel modifier subfamily S member 3)
- IGL (immunoglobulin lambda locus)
- BGN (biglycan)
- COL3A1 (collagen type III alpha 1 chain)
- COL6A3 (collagen type VI alpha 3 chain)
- IFI16 (interferon gamma inducible protein 16)
- MEIS2 (Meis homeobox 2)
- BID (BH3 interacting domain death agonist)
- VCAM1 (vascular cell adhesion molecule 1)
- PRR15L (proline rich 15 like)
- HPGD (15-hydroxyprostaglandin dehydrogenase)
- CA2 (carbonic anhydrase 2)
- IPO13 (importin 13)
- RCBTB2 (RCC1 and BTB domain containing protein 2)
- STK10 (serine/threonine kinase 10)
- MDFIC (MyoD family inhibitor domain containing)
- BCHE (butyrylcholinesterase)
- CRABP2 (cellular retinoic acid binding protein 2)
- IGFBP5 (insulin like growth factor binding protein 5)
- PCDH17 (protocadherin 17)
- TRIM2 (tripartite motif containing 2)
- ASPN (asporin)
- WNT5A (Wnt family member 5A)
- TNFSF10 (TNF superfamily member 10)
- CHN2 (chimerin 2)
- CYP4B1 (cytochrome P450 family 4 subfamily B member 1)
- RGS5 (regulator of G protein signaling 5)
- XIST (X inactive specific transcript)
- TRIB2 (tribbles pseudokinase 2)
- GREM1 (gremlin 1, DAN family BMP antagonist)
- CHN1 (chimerin 1)
- SOCS2 (suppressor of cytokine signaling 2)
- RGS10 (regulator of G protein signaling 10)
- AEBP1 (AE binding protein 1)
- NIBAN1 (niban apoptosis regulator 1)
- H2BC8 (H2B clustered histone 8)
- 1060P11.3
- LPAR6 (lysophosphatidic acid receptor 6)
- VTCN1 (V-set domain containing T cell activation inhibitor 1)
- GYPC (glycophorin C (Gerbich blood group))
- MEIS1 (Meis homeobox 1)
- THY1 (Thy-1 cell surface antigen)
- COL11A1 (collagen type XI alpha 1 chain)
- CTBP2 (C-terminal binding protein 2)
- HOXB2 (homeobox B2)
- CD44 (CD44 molecule (IN blood group))

Decreased expression (39):
ABCC6, ACOT9, AGT, AMD1, AREG, ATP1B1, CDC42, CLU, COCH, COL9A3, CRIP1, DDX3Y, DEFB1, ECI2, EIF1AY, FGB, FGG, FGL1, HGD, HNRNPL, ID2, IGFBP6, KDM5D, MAP7, MARCKSL1,
MYCBP, NNMT, PER2, PTER, RBP4, RHOB, SAT1, SHANK2, SLC27A2, SLC7A11, SPINK2, TGFBR2, TM4SF1, TNFRSF10B

Gene list: BRD-K16118047_-666_HEPG2_6.0_h_10.0_um
